Organism: Homo sapiens
Source: Harmonizome dataset NIBR DRUG-seq U2OS MoA Box Gene Expression Profiles
Set type: drug perturbation
Association: gene-drug perturbation associations by differential expression of gene following drug perturbation
Measurement: gene expression by RNA-seq

Increased expression (4):
- VAPA (VAMP associated protein A)
- PAXX (PAXX non-homologous end joining factor)
- RPL41 (ribosomal protein L41)
- VRK1 (VRK serine/threonine kinase 1)

Decreased expression (3):
HDAC6, CHAC1, TTC39C

Gene list: CB-92-VC05_0.1uM
Dose=0.1uM, Betp, covalent positive allosteric modulator of GLP1R targeting GLP1R (Novartis, 49868481)
Link: https://pubchem.ncbi.nlm.nih.gov/compound/49868481
